Organism: Homo sapiens
Source: Harmonizome dataset Tahoe Therapeutics Tahoe 100M Perturbation Atlas
Set type: drug perturbation
Association: gene-drug perturbation associations by differential expression of gene following drug perturbation
Measurement: gene expression by RNA-seq

Increased expression (100):
TXNRD1, CXCL8, ITGA2, MCL1, SYNE1, ETS1, SLTM, KCNMA1, PHLDA1, AKR1C1, FAT1, BIRC3, INTS6, BTG1, HMGCS1, FOSL1, MGST1, HOMER1, ENO1, LAMC2, HDAC9, STAT1, GLS2, GCLC, CEMIP,
ACSL3, STC1, NABP1, SAMD4A, LAMB3, ERRFI1, SP100, DTNA, SAMD9, AHNAK, EIF2AK2, MT2A, BMAL2, PTPRN2, CDCP1, IMMP2L, PARP14, HIVEP2, MACF1, MAP4K4, PKM, SKIL, MYCBP2, CRIM1, CEACAM6,
MYH9, DDX60, FAM110C, AFF4, LGALS12, BRD2, BCAR3, ST3GAL1, GPC5, HS6ST3, ZBTB10, HECTD1, ZNF185, DYNC1H1, KDM6B, DOCK4, KRT18, SEC61G, NEDD4L, TPM4, PYGL, GOLGB1, PLEC, PLOD2, KDM3B,
DOCK1, CREB5, SIPA1L1, TPM3, GPATCH2L, SPTBN1, DST, MX1, SDC1, GULP1, TRIP12, TNFAIP3, ANXA5, PITPNC1, LAMA4, KLF10, KTN1, BZW1, TRIM56, BABAM2, DSPP, DTX3L, RAD51B, ARAP2, SMYD3

Decreased expression (100):
GAPDH ERO1A TMSB10 PTMA FAM13A TPT1 TOP1 HSP90B1 HSPA5 FHIP1A EGFR ASPH PDE4D RICTOR FNDC3B TMEM165 KCMF1 LMO7 RBM39 KMT2E UVRAG WASF2 ARID4B SEC31A PABPC1
PDE8A TPD52 RNF145 CAMTA1 PTPRJ RBPJ SEMA4B SEPTIN2 FTL NDRG1 AREG VOPP1 PTPRM SPAG9 ZBTB20 LOC102724023 GSK3B ARID2 SEMA3C BRWD3 ATP2B1 RAP1B HDLBP CYP24A1 RPLP0
CCNL1 LRP1B USP36 CES1 ARHGAP32 SCD UBE2B HELZ ROBO1 ANKRD10 WDR45B MXI1 ATG12 FTH1 ZMYND8 GPC6 CPE LIMCH1 MKI67 UBC SBF2 ADAM17 SETD5 NPTN RNMT
SMURF1 SRP54 TBC1D8 RPS24 HBP1 AP3S1 ANKRD17 BRWD1 RAB1A SLMAP SREBF2 GPRC5A BAIAP2L1 PTPN12 NGLY1 MGAT4C MARF1 NDE1 CNOT2 FRY NFE2L2 PNISR PIM3 MORF4L2 PAN3

Set: Homoharringtonine_NCI-H1573
Homoharringtonine perturbation in NCI-H1573 cell line (Tahoe Therapeutics)
